Organism: Homo sapiens
Source: Enrichr library LINCS L1000 Chem Pert
Set type: genes differentially expressed after treatment with a drug or compound
Resource: https://clue.io/

Up-regulated or higher (56):
MAP2K2 AHCYL2 CEP76 CDC14A DMWD DICER1 MAGOHB AAGAB MTMR7 PTGDR CEP104 KNL1 ABCA4 HSPA1L ANXA2P2 CTBP2 HSPH1 ARHGAP19 KCNQ2 PRX PTK2B PLCE1 XK CD44 LOXL2
IDUA MCTP1 CYP51A1 MT1G IFNGR1 CASP1 PROM1 MELK TLCD3A IGHM KCNMA1 TRIM13 TRPV6 NOS3 DECR2 KIRREL1 TAF4 BABAM2 CPD B9D2 NBR1 IPO7 ITGA2B MEIS3P1 ADSL
SMYD3 DNAJC6 NCR3 WFDC8 ADH5 HTR5A

Down-regulated or lower (42):
ABCC6, ABCC8, ADCY2, ADM, AMBN, ARFRP1, ARHGAP25, ARTN, ASMT, ATXN7L1, BCAT2, BID, BRD4, CALM1, CASP10, CASP2, CD320, CEP83, CHN2, CREBBP, DAXX, DEPDC5, DLK2, EHD1, EVA1B,
GABRA4, GFPT1, GTF2E2, GYPA, HAUS7, HLA-DRA, IFNA2, NHLRC2, OXCT1, PIK3R4, PRKAR1B, TMCO1, TNFRSF4, TP53BP1, USP14, XBP1, ZNF862

Gene set: CPC012 A549 6H-k784-3131-10.0
